# CPC006 NCIH508 6H-BRD-K45399554-10.0

Organism: Homo sapiens
Source: Enrichr library LINCS L1000 Chem Pert
Set type: genes differentially expressed after treatment with a drug or compound
Resource: https://clue.io/

Up-regulated or higher (70):
TMEM144, FOSL1, SNCA, SLC27A3, ATG3, CR2, IDUA, ACSF2, SLC35A1, ZNF83, PMPCB, C1orf56, MBNL1, COL4A3, ARHGAP28, ELF5, FAM107A, GAPDH, CD200, CEP104, KBTBD11, FOXM1, ADCK2, IER3IP1, DECR2,
DKFZP434A062, SNHG20, ZKSCAN4, CIZ1, ZNF821, NOL7, ART3, KDM4A, CYP1A2, CRHR2, CEP72, NRIP3, ALDH1A3, PRR5, NCKAP1, APEH, CCR1, BEST2, CDK1, CHGA, ACO2, GPATCH8, ARHGAP19, RABGAP1, ATP6V1E1,
ATP6V0A1, ZNF862, DR1, MLNR, BATF, CLTA, ADH5, IL22RA1, ITIH3, GLRX, CEP85, ADCYAP1R1, FGA, CLTB, BMP15, GABRA4, KCNF1, MAT2A, CA14, OTOF

Down-regulated or lower (153):
ABCA1, ABCA3, ABCF2, ABR, ACAN, ACAT2, ACRV1, ADAM17, ADGRB1, ADM, ADRB2, ADRB3, AGPAT1, ALCAM, ALOX5AP, ALX3, AMIGO2, ANK1, ANXA11, ANXA7, AP1S2, APOE, APOOL, ARHGAP35, ARHGEF18,
ARHGEF9, ARID4B, ARPP19, ARSD, ARTN, ASIC2, ATF7IP, ATG9A, ATP2B2, B4GALT1, BACE2, BAHD1, BHLHE40, BIRC3, BLVRA, BMP7, BOP1, BRINP3, BTBD3, CACNB1, CADM4, CALCB, CASP3, CCDC25, CCDC81,
CCHCR1, CCL5, CCR9, CENPS, CEP83, CERS4, CHI3L1, CHRNG, CNIH4, COPS7B, COPS8, CPNE3, CREB3L1, CYB561, CYB5B, DBP, DCAF8, DDAH2, DDX31, DLEC1, DOCK6, DUSP3, E2F2, EBP, EDEM3,
EDNRA, EHMT1, ELAVL1, EN1, EPS8, ERP44, ESR1, ESS2, ETF1, EXTL1, EYA2, FDFT1, FFAR2, FLOT1, FRY, GABRQ, GART, GAS8-AS1, GATA3, GNAS, GRM2, GTSE1, HDC, HGFAC, HLTF,
HMBS, HMGCR, HNRNPH2, HS2ST1, HSPA1A, IL15, INPP1, ITGB3, JPT2, KHDC4, KPLCE, LAMA3, LIN7A, LOC100508797, LSR, MAP4K5, MAPKAPK5, MAPKBP1, MNAT1, MRPS16, NALF2, NFE2L2, NPBWR2, NPRL2, NR2F6,
OPLAH, OTUB1, PAK6, PIN1, PLA2G4A, PLXND1, PMP22, PMPCA, PNLIPRP2, PROM1, PSME2, PSME3IP1, RAI14, RARB, RETREG2, REX1BD, RSRP1, RXYLT1, SGCB, SLC25A13, ST3GAL6, TAF4, TOMM70, TPD52L2, UFM1,
URI1, USP1, ZNF586
